Macrophage-Specific Atherosclerosis Tethering Hur GSE155842 1
Mus musculus, Enrichr library RNAseq Automatic GEO Signatures Mouse

Study: GSE155842
Set type: genes differentially expressed between conditions of a GEO RNA-seq study

Up-regulated or higher (250):
Ly6e, Cmpk2, Milr1, Nupr1, AI314180, Glrx, Grina, Ogfr, Erap1, Pttg1, Eif2ak2, St6galnac4, Cstb, Ifi206, Parp12, Arf2, Trim30c, Gfpt1, Lgals9, Trim30a, Trex1, H2-D1, Epsti1, Coro2a, Gbp6,
Usb1, Ccdc25, Cd180, Krit1, Tmx2, Lgals8, Enpp4, Psme1, Gpr162, Mdfic, Mbd2, Msrb1, Slc3a2, Ifi203, Ltap1, Ifi205, Pnpt1, Gch1, Ptpn6, Psmb9, Clec5a, Fbxw17, Rnh1, Vps4b, Selenow,
Lpxn, Xaf1, Kdr, Nploc4, Gm5431, Myd88, Tasl2, Setdb2, Rnase6, Psmb10, Cd200r4, Hck, Oasl1, Tap1, Lrrfip2, Cd274, Rgl1, Tmsb10, Smpdl3a, Gpn1, Fndc3a, Ahsa1, Ift22, Oas1a, Bak1,
Coa5, Gask1b, Ifit3b, Aida, H2-T27, Nfkbib, Hk2, Sp110, Ass1, Mov10, Nampt, AIM1, Il1a, Fcgr1, Sp140, Trim30d, Nt5c3, Vav1, Ifit2, Cd52, Mlkl, Tgtp2, Slfn8, Fabp5, Ifit3,
GM14548, Cd300lf, Rab8a, Mthfr, Fxyd5, Aga, Ifi211, Morc3, Gtf2f1, Nmi, Isg15, Bst2, Phf11b, Creb3, Slfn5, Eif1a, Klf6, Mndal, Ifi47, Slc2a6, Tcof1, Slamf7, Slfn3, Ccrl2, Zfand2a,
Ece2, Pld4, Tlr3, Nfu1, Ccdc86, Ctsz, Mx1, Ifitm3, Gbp9, Mitd1, Casp4, Ca13, Irf5, Asb13, Parp14, Eng, 9930111J21Rik2, Lilrb4a, Psme2, H2-T23, Naa25, Flad1, Gvin3, Pira2, Vac14,
Helz2, Trim21, Stard3, Gbp3, H2-T24, Samd9l, Bsn, Ier5, Tmem219, Ifi209, Leng1, Frmd4a, Capg, Ccl4, Prpf38a, Fam241a, Pnp, Casp1, Zbp1, Daxx, Rnf213, Rrp7a, Ifit1, Mmp13, Slc15a3,
Phf11d, Znfx1, Psmb8, Rigi, Tcirg1, Aen, Ly9, Ifi213, Gvin4, Oas1b, Tent5c, Klra3, Ascc3, Pgap2, Pik3ap1, Tapbp, Pdlim2, Gprc5b, H2-T22, Apobr, Fcgr4, Zfp268, Cd53, Ifi44, Trafd1,
Ncf4, Cops4, Gde1, Bco2, Rnf114, Prr5l, Eif6, Tasl, Cct3, Pim1, Siglec1, Stat2, Slfn10, Eif2b4, Mx2, Pmaip1, Tpst1, Dcp2, Herc6, Slfn2, Zbtb21, Gba1, Dbnl, Npc2, Slfn9,
Sh3bp2, Ifi203-ps, Dock10, Ddx60, Ube2l6, Gm12250, Clcn7, Shisa5, Pstpip1, B2m, Prpf4, Sgk1, Gbp2, Tor1aip2, Tor1aip1, Brcc3, Rab7b, Tbrg1, Speg, H2-K1, Itgb7, Lat2, Tor3a, Rsad2, Slc11a2

Down-regulated or lower (250):
1700025G04Rik, Abca9, Abcb4, Abcc1, Abcc3, Acsf2, Actn1, Adam22, Adcy3, Ak1, Ankrd10, Ano6, App, Arhgap18, Arhgap19, Arhgap31, Arhgef6, Asxl1, Atg2b, Atp6v0d2, B230219D22Rik, B4galnt1, Blvrb, Castor2, Cat,
Cbx7, Ccng2, Cd163, Cenpa, Cep164, Cerk, Cfh, Chm, Cks2, Clstn1, Cnnm2, Cnot2, Col18a1, Colec12, Commd10, Cracr2b, Cryl1, Csad, Csnk2a1, Ctdsp2, Ctdspl, Cul4a, Dctn4, Ddx50, Dennd5a,
Dgka, Dhrs7, Dock1, Dtx4, Eci2, Eef2k, Eid1, Eml3, Enc1, Ephx1, Epm2aip1, Eri3, Ero1b, Etfa, Fam168a, Fbxl20, Fcrl2, Fkbp9, Fnbp1, Fndc3b, Fzr1, Gab1, Galc, Galnt1, Galnt10,
Galnt2, Gdi2, Glg1, Glo1, Gm28438, Gna12, Gpcpd1, Gpd1l, Gpr34, Gtf2i, Gtf3c1, Gsr, H2az1, H2az2, H6pd, Hadh, Herpud1, Hgsnat, Hmgb1, Hnrnpa2b1, Hnrnph1, Hnrnpul1, Hpgd, Hsd17b4, Idh1,
Idh2, Ifi27, Igfbp4, Inpp4a, Ints6l, Itfg1, Itsn1, Kank2, Kiz, Klhl24, Kremen1, Lats2, Layn, Lcorl, Lix1l, Lonp2, Lpar6, Lpin1, Ltbp3, Lypla1, Macrod1, Macroh2a1, Maged1, Maged2, Magi3,
Man1c1, Man2a2, Man2b1, Map4k4, Marco, Matk, Mbtps1, Med14, Mef2c, Mettl27, Mib1, Miga1, Mmd, Mrc1, Mroh1, Mtr, Mturn, Mxd4, Nav1, Noct, Nt5dc1, Nt5dc2, Oaz2, Ogt, Pacs1,
Pafah2, Pam, Pdcd4, Pdzd8, Per3, Pex6, Pf4, Phf10, Phkb, Pid1, Pif1, Pink1, Pitpnc1, Plcb3, Plcg1, Pls3, Plxdc2, Pofut1, Pon2, Prkar2b, Prnp, Prune2, Ptgr1, Ptov1, Ptprs,
Rasa3, Rassf3, Rb1, Rbm14, Rbm39, Rcbtb2, Pan2, Rhob, Rhoq, Rnf150, Rpl10a-ps1, Rpl22l1, Rpl3, Rsbn1l, Rufy2, Rxrb, S1pr1, Samd4, Sash1, Scly, Sephs2, Serinc5, Setd7, Sfpq, Sft2d2,
Sh3kbp1, Ska1, Slc1a5, Slc25a36, Slc26a11, Slc2a3, Slc38a6, Slc40a1, Slc43a2, Slc9a9, Slco2b1, Smarca2, Smim10l1, Snx29, Snx9, Sort1, Sox4, Spag5, St6gal1, Stab1, Syk, Tardbp, Tbc1d23, Tbc1d5, Tbxas1,
Tceal9, Tfdp2, Thbs1, Tm6sf1, Tmem131l, Tmem191, Trf, Trim65, Trnp1, Tsc22d1, Tspan5, Ttc12, Tut7, Uggt1, Ulk2, Usp33, Usp48, Wdr33, Wipi1, Wwc2, Xpot, Ypel2, Ypel3, Zfp282, Zfyve1
